Set: MCHR1
Species: Homo sapiens
Database: Harmonizome dataset LINCS L1000 CMAP CRISPR Knockout Consensus Signatures
Description: melanin-concentrating hormone receptor 1. The protein encoded by this gene, a member of the G protein-coupled receptor family 1, is an integral plasma membrane protein which binds melanin-concentrating hormone. The encoded protein can inhibit cAMP accumulation and stimulate intracellular calcium flux, and is probably involved in the neuronal regulation of food consumption. Although structurally similar to somatostatin receptors, this protein does not seem to bind somatostatin. [provided by RefSeq, Jul 2008] (NCBI Entrez Gene Database, 2847)
Link: https://ncbi.nlm.nih.gov/gene/2847
Set type: gene perturbation
Association: gene-gene associations by differential expression of gene A following perturbation of gene B
Measurement: gene expression by L1000 assay

Increased expression (250):
IFITM1, PI3, ID1, ARID4A, AKR7A2, PLAT, TXNDC9, IFITM2, S100A7, SNCA, LAMP5, RGS4, TIMM9, ID4, MAL, ACTA2, NID2, KAZN, SERPINB6, PDGFRA, AOC1, DNAJC12, PXMP2, SIRT3, NEFH,
SPON1, ADD3, PCSK1N, SLC44A4, CDC42, GPX7, TRAPPC3, GYPC, SNAP25, XPO7, BIRC5, SRGN, CDCA4, IFIT1, LRRC15, SFRP4, PTPRN2, SIVA1, SKIC8, IFI44L, TSPAN7, DLGAP5, GTPBP8, SLC26A2, ENC1,
SDC1, PIP5K1B, CREB3L1, ISG15, IMPA2, MXRA8, PTPRD, DNAJC15, ZFP36L2, SMYD3, SPRED2, CSGALNACT1, PITX3, OLFML3, SIGIRR, ECI2, WNT5A, XYLT1, KDM5D, TIMP3, RNASEH2A, RPS5, NAP1L3, PSME1, ICAM2,
CEMIP, CEP15, INHBA, LMCD1, DCK, GLO1, PRR5, PIMREG, RNF144A, MRPL17, KLF10, LRRC17, RCBTB2, NBL1, CLIC1, CDC45, EIF1AY, COX16, DLST, BACE2, SPOCK2, ID3, NUCKS1, ATP5MC1, AKR7A3,
BPHL, DDX11, NPM3, POLR2L, SLC4A4, LSM2, SCNN1A, UFM1, COG7, HEPH, COL11A1, PCYOX1L, DIRAS3, CIT, PENK, NXT1, PLK1, IL10RB, COMP, POLE2, CLEC11A, PFKM, SPRY4, CA12, PRMT1,
HTRA1, TNNT1, ARMCX2, IFI44, DCTPP1, S100A2, ANXA6, JADE2, FAM171A1, SMAGP, LIPT1, ESD, RLIG1, DET1, COL16A1, SLC16A4, MICAL2, LEPR, PTK7, OAS2, TMEM168, PAK1IP1, HPRT1, ELN, RBM3,
SUSD4, DCXR, HADHA, SDHAF3, EIF4E2, PTN, TMEM38B, MEIS1, MT1E, BDKRB1, CEL, GINS2, GCHFR, ATP10A, OXA1L, TCTA, TMEM14A, H2AZ2, BAALC, PPP1CA, SNHG32, KRT20, ATP10B, PSMD13, NR1D2,
CRIP1, RARRES1, HPF1, SEH1L, COMMD8, EIF4E, CDH11, SUMO3, CDKN3, PMM1, HERC5, LY86, KCNE4, UQCRC2, HMGN4, SUGCT, PRDX4, COA1, RGS10, THBS1, RAI14, FKBP10, LXN, AKAP7, IFT20,
SYT1, ASH2L, ATP5MC2, EMP2, BLTP2, ENDOD1, BGN, TSPAN1, DERA, CAMKK2, LYRM4, TALDO1, COLEC12, MDK, PCOLCE, DDX39A, CEACAM5, YKT6, GPA33, ADCY3, SNCAIP, SLC1A5, MRPS18B, SERPINB1, MRPS7,
UBE2N, AIMP1, BCAT2, TMPO, OAS1, RPL39L, OLFM1, RSAD2, EIF3K, KRT6A, MRPL58, P3H4, PGAP4, MX1, NVL, SEMA4C, NSF, CD177, PROM1, UNC119B, COX7A2L, TTLL1, CCNB2, B4GALT6, SELENOW

Decreased expression (249):
MAGEA3, LSM5, NIBAN1, HSPA1A, FABP4, MAGEA12, GNAS, PLAAT3, CAV2, CD163, MTUS1, AZGP1, ASPH, XIC, PERP, ACSL1, HSPB8, RRAGD, LTF, MAN2A1, ANO1, CAV1, ADH1B, ALCAM, MET,
CD40, CFD, GOLGA8A, CHD7, CLU, PFKFB3, F13A1, UCP2, TPD52, ANXA3, CA2, FNDC3B, CD36, CXCL9, SLC31A2, VSIG4, NEAT1, G0S2, CXCL13, FGG, PUF60, NOTCH2NLA, SC5D, TPD52L1, HHEX,
FKBP4, PLOD2, FGFR2, RND3, ADIPOQ, PLIN1, CCL19, GRB14, LRIG1, RGS5, HPGD, MBD2, TACSTD2, ZBTB16, GPNMB, ZNF281, CYP4B1, C1QB, AMIGO2, HSPA6, SLC25A46, GABRE, REV3L, CHORDC1, PLIN2,
DMXL2, C1QA, DDX21, DST, TPBG, CTSH, CYBB, BAZ1A, CCNA2, ITGA6, CXCL10, TNFRSF21, DCLK1, SDCBP, IL18, PDE8B, IRS2, GEM, FRS2, KRT18, PKD1P1, LYST, TNIK, ELL2, FADS3,
MAFB, KRT15, SPEN, MTF2, MNDA, ARAP2, ZNF91, MAOB, COL15A1, ANKRD11, SYNM, CPE, ARHGAP29, PLTP, ABHD3, ANKRD12, STAB1, MTCL1, CPA3, PPL, RABEP2, YAP1, MYO6, TCN1, TSPO,
APMAP, ITIH5, NPL, ATF3, EGR1, SLC35F2, ADAM9, CPD, ALOX5, NBPF10, H2BC5, MAGEA4, AOC3, CSRP2, STIP1, MS4A3, ZNF654, ARID5B, ATP6V1D, CADM1, NIT1, SPTBN1, MAP1LC3B, PTK2, AIM2,
RDX, PMP22, DDR2, PAX5, HYOU1, RBPMS, POU2AF1, DOCK9, NUPR1, HP, MITF, FILIP1L, PEA15, CRP, HSPH1, PHACTR2, ELF5, PDIA4, ATP6V1C1, PMAIP1, PNN, RAB38, PLS1, MAF, ACKR3,
UGT2B28, DDX3X, DNAJA1, SERPINB5, CEP170, TPST2, OSBPL11, WSB1, SMC1A, TNFAIP8, PALMD, PLPP2, BPNT2, IRS1, TGFA, GPR37, CD14, DPP8, BCL6, ITGB1BP1, ARG1, ITPRID2, ADM, KMO, NOTCH2,
NCOA3, FOXJ3, CCDC86, OXTR, ADRA2A, GBE1, KCNN3, AVL9, SOCS1, NR1H3, CTSG, SERPING1, FCER1G, PPP2CB, HSD17B6, LRRFIP1, KANK1, SLC24A3, PRRC2C, TMEM158, SENP6, CD44, SLC43A3, ERGIC2, MARCO,
DENND4C, HSPA4L, CCL18, MAGEA1, NCOA6, GADD45A, HOMER3, LIMCH1, TESC, MS4A4A, GAB2, TFPI, SMPDL3A, MMP7, CTSC, PANX1, DCBLD2, SCGB1D2, KRT8, HECA, GADD45B, APOD, ARHGAP17, ADAT1
